# GNE-9605

Organism: Homo sapiens
Source: Harmonizome dataset DeepCoverMOA Drug Mechanisms of Action
Set type: drug perturbation
Association: gene-small molecule associations by differential expression of gene following small molecule perturbation
Measurement: protein expression by mass spectrometry

High expression (100):
C14orf93, TPM4, COL17A1, DCLRE1B, TPK1, TNFRSF21, SUPT3H, CMPK2, LIME1, SLC23A2, SPCS1, PLEKHB2, SSH2, MYNN, ERMARD, E2F7, TTC14, MSMO1, MADD, MIGA2, RITA1, MKNK2, METTL22, HOXB7, CYP51A1,
C2CD4C, IFITM3, EVI5, VIM, TP73, NECAB3, MEX3C, PRSS8, SMOX, TTC31, OBSL1, TFAP2A, PLCL2, CRCP, CCNQ, NOP10, RBX1, DGAT1, SYTL2, EYS, APOE, XRCC2, BORA, STK17A, TRIM44,
HIVEP2, FUNDC1, FBH1, TMEM175, FGGY, F3, GALNT18, ESAM, SESN1, SNX33, SPIN4, NTN1, FADS1, RFX2, TIMP2, TNFRSF6B, MBOAT2, LRIG3, AOC1, PSIP1, SAV1, NAT9, PRKX, LAMB2, BCL9,
RPL37A, BRD7, RPS26P11, SLC31A1, NHSL3, SYDE1, ERCC6L2, CYBA, COPRS, TPST2, ESCO1, CLK1, COMMD9, TTLL4, EIF4EBP2, NABP1, MAP1LC3B2, SQLE, GNG5, HMGCS1, DTNB, DNAH1, BTBD9, ANKEF1, CCDC170

Low expression (99):
ZNF555, ARHGAP44, MAP3K11, AXIN2, TWSG1, SEMA3B, PIP, SORBS1, GATD1, ACTBL2, NR4A1, HEXIM2, GAB1, DAAM1, ZMYM6, BAG4, GPD1, NUDT18, METTL25, ZNRF1, KCNAB2, ACVR2A, BCL10, BHLHA15, NCOA1,
POLE4, NR1D2, PSMC1, TIPIN, BLOC1S3, RASSF2, TIFA, SMO, PHETA1, ZSWIM9, LCP1, CERS4, NF1, CNTRL, YIPF1, IKBKG, KIAA1958, H3-3A, WTAP, ARL4A, RBL2, KIAA0232, CCDC91, RWDD2B, SIDT2,
PKM, MT1X, ZNF175, KAZN, MVB12B, CCDC158, DERPC, ADCY6, FHIP1A, SPATA7, CYP1A1, DOCK4, MISP3, ZNF264, POLR1D, PTBP1, COQ4, TRIP11, PNKD, TUFT1, THBS2, CEP85, UBAP1, RABEP2, IFI35,
PTP4A1, EVI5L, GABPB2, MT1F, SAXO6, ZSCAN20, RCN1, UBE2G2, BORCS7, XRCC5, CFAP57, TCP11L1, ZNF724, SIAH2, SDCCAG8, TMSB10, SLC25A23, JUN, CCDC85C, TMUB1, TMT1A, FBXL8, CLIC6, ADCY9

Link: https://pubchem.ncbi.nlm.nih.gov/compound/76328936
